Gene list: CRCGN014_HEPG2_24H:G18
Species: Homo sapiens
Database: Harmonizome dataset Carcinogenome Chemical Perturbation Carcinogenicity Signatures
Description: acetohexamide 20.96 um perturbation at 24 h in HEPG2 (Carcinogenome)
Set type: small molecule perturbation
Association: gene-small molecule perturbation associations by differential expression of gene following small molecule perturbation
Measurement: gene expression by L1000 assay

Increased expression (29):
AMDHD2, MLLT11, TIAM1, PLCB3, EGF, PRKCD, E2F2, NUDT9, P4HTM, HERC6, EPHA3, BACE2, NOSIP, SNAP25, STIMATE, CEBPZ, FZD7, PIP4K2B, MAP7, ABCC5, PRKCH, MMP1, CCNF, MAP4K3, GPER1,
HLA-DMA, CEBPD, NEK4, CYCS

Decreased expression (29):
TLCD3A, SLC7A5, FABP5, CD320, HACD3, LDHD, ADI1, POLR2I, ITGAE, PCNA, HSD17B11, YME1L1, GNAS, CHMP4B, ST6GALNAC2, IARS2, ABL1, HEATR1, CCNB2, OXA1L, CCNB1, TARBP1, ZNF586, TES, STAM,
MAPK13, TLR4, MACF1, CASP3
